Set: CLDN34
Species: Homo sapiens
Database: Harmonizome dataset CM4AI KOLF21J CRISPRi Gene Perturbation Atlas
Description: claudin 34 (NCBI Entrez Gene Database, 100288814)
Set type: gene perturbation
Association: gene-gene perturbation associations by differential expression of gene A following perturbation of gene B
Measurement: gene expression by RNA-seq

Increased expression (273):
ATP13A5, OR51A7, MUC6, CELA3B, NDST4, DPEP1, CCNB3, NRAP, PROB1, GJB3, CORT, PAX5, SLC22A13, ADCK5, LMAN1, TBX20, P2RY8, FER1L6, MYT1L, TMEM212, HLF, ABCC9, LURAP1L, CD93, RASL10A,
DNAJC5B, MAP3K7CL, SYCP3, GFAP, CDC40, C8orf74, NCCRP1, B3GNT9, AVP, PRDM16, GYS2, AIPL1, FAM110D, MYL3, ZNF804A, TP53INP2, STAP1, TTPA, PSCA, NEU4, GPR26, HCRTR2, TRIM72, TRIM73, ANKRD34A,
SLC5A11, OTUD6A, RAPSN, LCN15, ARRDC2, SPNS2, PRSS22, LOC124903233, SPRR2A, TAF9B, APOBEC3G, ABCC11, ACSL6, XKRX, F5, PARVG, TUBA4B, IRF2-DT, CNTN3, COX8C, RCVRN, CLDN14, LOC124902436, TENT5D, CCNP,
DEUP1, FLACC1, RTL9, CCDC198, MYL11, ODAD1, STING1, ACAP3, PSPN, NPIPB7, ZAR1L, LRRC73, HCN2, CKM, IL31RA, AGT, CLEC3A, EDAR, NXPE4, NXPE1, ZBTB16, CLDN5, RHOXF2, GDA, DEPDC7,
S1PR1, ARHGAP15, C7orf57, UTS2, EXOC3L4, PRR4, SPDYC, PIWIL1, INSRR, CFAP45, PRRT1, APOBEC4, TLR7, KLHL30, FOSB, FAM163A, MAP3K19, KLF4, TBC1D10C, SEBOX, CREG2, PAGE4, IRGM, COX6A2, GRIN3A,
CNGB3, AQP5, LCT, OR56A3, FCN3, PLA2G4D, PLA2G4B, CLPS, APOF, RPA4, FNDC8, GNA15, GAGE10, CNTF, SLC14A1, ZFP92, TEX11, CA5A, AKR7A3, CD27, TMPPE, GSC2, GFY, CITED1, CASQ1,
ZPBP, LY6G6C, CHST5, ATP10B, PENK, OTOP2, KLK5, RELN, HK3, UTS2B, RBM20, ANKRD55, NT5DC4, SMIM17, KLHDC8A, VAV1, PNLIP, UFSP1, EIF3CL, CORIN, FGF18, KCNJ10, ICAM1, SOX30, ADAM20,
NAT16, PPP1R3D, SLX1A, ADM5, SLC28A1, TGM2, EPN3, TSKS, CYP3A43, SLC5A5, MT1M, IRX4, HIGD1B, CLEC2A, PRSS50, TMPRSS12, IRX3, IFIH1, ACSM1, ABCA10, PRRX1, RAB3A, DCDC2, METTL27, DOCK8,
BCAN, UPF1, IQCE, ZBTB14, TRA2A, NAXE, CRYM, MBLAC2, TBC1D25, ZBTB43, TMIE, SLC12A4, NETO1, TMEM97, LHX4, ANKRD45, PLAC1, ZNF496, GLTP, HPS1, RASGRF2, C2CD5, COL5A1, CHPT1, FOXK1,
NPLOC4, MKRN1, PJVK, TIMP4, GID4, AP5B1, DTX2, ZNF426, ZNF782, TK1, KDM4B, COPB1, GRIN2D, HAUS6, CCDC124, LSM14A, ST14, CNTNAP2, ZNF677, ADCY10, ITGB1BP2, PPP2R5B, CRAT, PSMA2, TMEM219,
DPH1, CHST12, PVR, ARAP1, ZNF268, POLR3K, ESR2, C12orf75, CDK12, PAK4, IGFBP4, MND1, NRN1L, SNUPN, ITPRIP, MACIR, MSMO1, FBXO16, UBR5, TMEM134, HSPA4, EXOSC10, CCDC47

Decreased expression (130):
- MAN2A2 (mannosidase alpha class 2A member 2)
- THAP3 (THAP domain containing 3)
- PHKG1 (phosphorylase kinase catalytic subunit gamma 1)
- TNFAIP2 (TNF alpha induced protein 2)
- LEFTY2 (left-right determination factor 2)
- SLX4 (SLX4 structure-specific endonuclease subunit)
- COLGALT2 (collagen beta(1-O)galactosyltransferase 2)
- LENG9 (leukocyte receptor cluster member 9)
- LYPD3 (LY6/PLAUR domain containing 3)
- MAFF (MAF bZIP transcription factor F)
- FAM13C (family with sequence similarity 13 member C)
- VGF (VGF nerve growth factor inducible)
- C11orf71 (chromosome 11 open reading frame 71)
- NFIA (nuclear factor I A)
- UBXN6 (UBX domain protein 6)
- SPEG (striated muscle enriched protein kinase)
- BRK1 (BRICK1 subunit of SCAR/WAVE actin nucleating complex)
- NSG1 (neuronal vesicle trafficking associated 1)
- SERP2 (stress associated endoplasmic reticulum protein family member 2)
- PEX11B (peroxisomal biogenesis factor 11 beta)
- MYOM3 (myomesin 3)
- OR2H2 (olfactory receptor family 2 subfamily H member 2)
- SLC10A4 (solute carrier family 10 member 4)
- CUBN (cubilin)
- B3GNT4 (UDP-GlcNAc:betaGal beta-1,3-N-acetylglucosaminyltransferase 4)
- SEMA4F (ssemaphorin 4F)
- BMP2 (bone morphogenetic protein 2)
- RASSF6 (Ras association domain family member 6)
- MICALL2 (MICAL like 2)
- SYNPO2L (synaptopodin 2 like)
- C19orf85 (chromosome 19 open reading frame 85)
- TENT5C (terminal nucleotidyltransferase 5C)
- FDXACB1 (ferredoxin-fold anticodon binding domain containing 1)
- GCK (glucokinase)
- CNTN5 (contactin 5)
- SPDYE16 (speedy/RINGO cell cycle regulator family member E16)
- MYT1 (myelin transcription factor 1)
- PRR19 (proline rich 19)
- RSPH14 (radial spoke head 14 homolog)
- PCDHB12 (protocadherin beta 12)
- DDX47 (DEAD-box helicase 47)
- PDE6G (phosphodiesterase 6G)
- EGFLAM (EGF like, fibronectin type III and laminin G domains)
- CYTIP (cytohesin 1 interacting protein)
- DEGS2 (delta 4-desaturase, sphingolipid 2)
- ANKRD42-DT (ANKRD42 divergent transcript)
- CERS3 (ceramide synthase 3)
- LRRC19 (leucine rich repeat containing 19)
- CHRNA6 (cholinergic receptor nicotinic alpha 6 subunit)
- HSPB8 (heat shock protein family B (small) member 8)
- CHRNA9 (cholinergic receptor nicotinic alpha 9 subunit)
- ISL1 (ISL LIM homeobox 1)
- GNA11 (G protein subunit alpha 11)
- VILL (villin like)
- GAB3 (GRB2 associated binding protein 3)
- KCNS1 (potassium voltage-gated channel modifier subfamily S member 1)
- CLIC5 (CLIC family member 5)
- C6orf163 (chromosome 6 open reading frame 163)
- ZNF112 (zinc finger protein 112)
- SCNN1D (sodium channel epithelial 1 subunit delta)
- DAPL1 (death associated protein like 1)
- WWP1 (WW domain containing E3 ubiquitin protein ligase 1)
- KCNA3 (potassium voltage-gated channel subfamily A member 3)
- ADAP1 (ArfGAP with dual PH domains 1)
- SLA (Src like adaptor)
- DGKA (diacylglycerol kinase alpha)
- ZNF214 (zinc finger protein 214)
- SAE1 (SUMO1 activating enzyme subunit 1)
- MAP4K2 (mitogen-activated protein kinase kinase kinase kinase 2)
- SKAP2 (src kinase associated phosphoprotein 2)
- RIMS1 (regulating synaptic membrane exocytosis 1)
- ADGRG6 (adhesion G protein-coupled receptor G6)
- TP53I3 (tumor protein p53 inducible protein 3)
- LAPTM4B (lysosomal protein transmembrane 4 beta)
- SP110 (SP110 nuclear body protein)
- NAGPA (N-acetylglucosamine-1-phosphodiester alpha-N-acetylglucosaminidase)
- C19orf18 (chromosome 19 open reading frame 18)
- CD37 (CD37 molecule)
- SLC25A35 (solute carrier family 25 member 35)
- PPIP5K1 (diphosphoinositol pentakisphosphate kinase 1)
- DNAJA4 (DnaJ heat shock protein family (Hsp40) member A4)
- ZNG1E (Zn regulated GTPase metalloprotein activator 1E)
- CLDND2 (claudin domain containing 2)
- RYR3 (ryanodine receptor 3)
- GATD1 (glutamine amidotransferase class 1 domain containing 1)
- PCNT (pericentrin)
- BCL11B (BCL11 transcription factor B)
- PCBP3 (poly(rC) binding protein 3)
- MYO15A (myosin XVA)
- RAC2 (Rac family small GTPase 2)
- ZNF540 (zinc finger protein 540)
- UBL3 (ubiquitin like 3)
- RAD23A (RAD23 nucleotide excision repair protein A)
- ALYREF (Aly/REF export factor)
- TERF1 (telomeric repeat binding factor 1)
- AFP (alpha fetoprotein)
- STOX1 (storkhead box 1)
- CUX2 (cut like homeobox 2)
- AIFM1 (apoptosis inducing factor mitochondria associated 1)
- LEPR (leptin receptor)
- BCAR3 (BCAR3 adaptor protein, NSP family member)
- ZNF385A (zinc finger protein 385A)
- OLFML2A (olfactomedin like 2A)
- SPATA2L (spermatogenesis associated 2 like)
- HNRNPA0 (heterogeneous nuclear ribonucleoprotein A0)
- MIGA1 (mitoguardin 1)
- VDR (vitamin D receptor)
- TMEM121B (transmembrane protein 121B)
- SEMA4A (semaphorin 4A)
- SLC7A14 (solute carrier family 7 member 14)
- HDAC3 (histone deacetylase 3)
- MXD3 (MAX dimerization protein 3)
- GEM (GTP binding protein overexpressed in skeletal muscle)
- MCOLN1 (mucolipin TRP cation channel 1)
- CCT6A (chaperonin containing TCP1 subunit 6A)
- GSTO2 (glutathione S-transferase omega 2)
- GXYLT2 (glucoside xylosyltransferase 2)
- H3C10 (H3 clustered histone 10)
- PMS2 (PMS1 homolog 2, mismatch repair system component)
- NPIPB5 (nuclear pore complex interacting protein family member B5)
- TSFM (Ts translation elongation factor, mitochondrial)
- CAPN12 (calpain 12)
- PPOX (protoporphyrinogen oxidase)
- FAM20B (FAM20B glycosaminoglycan xylosylkinase)
- MTA3 (metastasis associated 1 family member 3)
- MAST1 (microtubule associated serine/threonine kinase 1)
- CNTNAP3B (contactin associated protein family member 3B)
- HMGB2 (high mobility group box 2)
- ARB2A (ARB2 cotranscriptional regulator A)
- BMS1 (BMS1 ribosome biogenesis factor)
